Hmc3 Ketamine 2R6R-Hnk 2S6S-Hnk GSE134782 1
Homo sapiens, Enrichr library RNAseq Automatic GEO Signatures Human

Study: GSE134782
Set type: genes differentially expressed between conditions of a GEO RNA-seq study

Up-regulated or higher (250):
MGAT4B, MLLT6, ARHGEF16, PXDN, SHMT1, PSAP, GPX4, IGFBP4, BHLHE40, MT-ATP6, ACTG1, DNM1, ARHGEF17, CELSR1, FADS1, PKN1, E2F1, SLC25A6, LGALS3BP, MAF1, CCN2, CTIF, PCK2, ALDOA, MAGED2,
RPLP0, MEGF6, FTH1, ARHGAP23, CDKN1C, PIM1, MELTF, MT-ND2, PIDD1, SHMT2, HMG20B, INSIG1, SEMA6B, CTSF, CYBA, TP53I11, MOV10, PDGFRB, IGFBP6, OLFML2A, CNN2, FADS2, HELZ2, INPPL1, KANK2,
NOTCH3, DUSP1, CDKN1A, SPATA20, ADGRB2, BOK, LOXL1, SEPTIN9, MYBL2, CTSA, OBSL1, PRDX5, GAPDH, NIPSNAP1, QARS, SLC1A4, PNPLA2, LTBP3, SCD, DYSF, CPNE1, ZER1, BTBD2, MYRF, SLC2A4RG,
PITPNM1, ACSF2, TKT, LOC102724560, RFNG, GSDMD, ADAMTS15, P4HB, MT-CO2, APOL2, ANXA11, HCFC1R1, TRIOBP, TBC1D9B, IFITM3, ASNS, MT-CO1, MAGED4B, RPL13A, RNF213, SH3BP2, DYNC2I2, ARHGEF40, SBF1, GNAS,
ABTB1, NOP53, AIF1L, MT-ND1, FER1L4, LOXL2, PTPRF, SLC25A1, MRC2, LTBP4, ECH1, MDGA1, DDIT4, B4GALNT4, ANKRD9, PBXIP1, ALDH3B1, PKM, RPSA, SIPA1, PALM, RPLP1, IGFBP7, HDAC6, HS6ST1,
IDH2, CTSD, METRNL, RPL10, APCDD1L, TGFBI, SH3PXD2B, MCM2, LRP1, RPS2, LBH, RPS5, TPI1, CACNA1H, ASF1B, FSTL3, CPSF1, VSIR, EEF1A2, CTDSP2, PLD3, CSNK1D, DKK3, CUL9, COL1A2,
LLGL1, DDR1, ERFE, LY6E, EEF1G, TSC2, HEG1, MCM5, EPS8L2, AGRN, GRN, COL6A2, ZNF395, CLSTN2, HLA-C, RPL18A, RNF5, MFGE8, MYO1C, MT-ND4, ITGB4, PCBP2, IRF2BPL, SGSM2, PPDPF,
WBP2, NNMT, MAGED1, KIRREL3, FLNB, SREBF2, RPL28, CLIP3, NHSL3, LMCD1, CDK18, RPL7A, FSCN1, PFKL, PLTP, ACSS2, FTL, ITPR3, GRINA, NUCB1, FKBP8, PNPLA6, FDXR, RNASEH2A, SYNGR1,
PHF1, BCAM, PHGDH, MMP24, PTK7, UBXN6, RPL9P8, CUL7, HLA-B, EEF2, SLC6A6, HSPG2, STAT2, NUMA1, ECI1, TINAGL1, COL8A2, RECQL4, ABCA2, ERGIC3, RNPEPL1, TAPBP, SDC3, H1-0, LRP10,
ADCY6, RPL15, VAT1, TCEA2, NDRG1, LZTS2, GPSM1, MT-CO3, ENO2, NAB2, THEM6, BGN, LRP5, PLXNA1, H1-10, COL5A1, TK1, CCHCR1, CLIP2, CCN1, PLXNB2, RPS10, LAMB2, ITM2C, DCHS1

Down-regulated or lower (250):
FSTL1, LDHB, UBE2N, CEP55, CCT2, EIF3E, PLOD2, PPP2CA, SMC2, FXR1, RPS6, CANX, H3-3B, NCKAP1, UTP20, RAN, DEK, PSMC6, EIF2S1, BCAT1, FGF5, DDX21, XRCC5, HNRNPM, NAA50,
EIF4A1, BCLAF1, ZC3H15, LDHA, DCBLD2, PSMA4, OXTR, SPDL1, EIF3A, NACA, HNRNPH1, KIF11, HSP90AB1, TARS1, HNRNPA3, ODC1, DDX18, SMURF2, PAPOLA, HSPD1, EIF1AX, NCAPG, COPB2, TCP1, SET,
ANXA1, NIN, ACTR3, PIK3C2A, NRK, PRDX3, CALD1, ACSL3, EIF5A, DEPDC1, ASPM, SRSF1, IQGAP1, RPL7, MAPRE1, TOP1, DHX15, SUPT16H, MAP1B, ANP32E, SMC4, HSPH1, HNRNPA2B1, PAICS, NAA15,
TUBA1C, CCND1, METAP2, GLO1, CCT6A, RPS27A, MYO1B, VDAC3, EIF2S2, HSP90AA1, CALM2, SMC3, OPA1, CHORDC1, YWHAQ, HMGB1, KPNB1, CTNNAL1, SACS, KPNA4, GMFB, COL8A1, ADAMTS1, PTPN13, ANXA2,
TOP2A, EIF5, COPB1, CYCS, ADAM9, STAG2, PLS3, SERPINE1, HSPA8, FAM13B, CSDE1, TAGLN2, ABCE1, HSPE1, MATR3, SERBP1, CBX3, SEPTIN2, SRSF3, TCEA1, KNL1, HSPA9, EPRS1, SEPTIN11, TUBA1B,
MET, LARS1, HSPA4, CDV3, HNRNPR, KIF5B, DHX9, CENPF, GLIPR1, CAV1, STAG1, AHCTF1, RSL1D1, BMS1, CCT8, HIF1A, UAP1, ARL6IP1, RPL6, USP9X, HNRNPU, DLGAP5, PRELID3B, SEPTIN7, DNAJA1,
ERBIN, BCCIP, CPA4, SYNCRIP, HNRNPA1, KTN1, MYL12B, FLNC, RANBP2, CORO1C, CCT5, BUB3, EEF1A1, CDK6, STRAP, PPIA, PSMD1, PSMC1, MKI67, PCM1, RPS24, TNC, YWHAZ, CDC5L, TM9SF3,
SF3B1, COPS2, TWF1, SMG1, EIF4G2, ITGB1, PSMD2, TFRC, TMSB4X, RBM25, PNN, ACTR2, CNN3, ARHGAP11A, CLIC4, ATP6V1D, BZW1, PLCB4, ZFR, PTPN11, KPNA2, RECQL, PSME4, DDX3X, PRDX1,
WDR43, ETF1, BIRC6, CLIP1, HSP90B1, CSE1L, TPX2, RAP1B, RPL11, DST, PSMD14, FAR1, CLTC, TRIP12, NPM1, NUCLEOLIN, ALCAM, SSR3, TXN, TNPO1, H2AZ1, NUSAP1, PRPS1, HSPA5, HMMR,
CAPZA1, AZIN1, TAOK1, PRPF40A, NOL11, DDX1, TRA2B, CKAP5, THBS1, RIF1, DLD, YWHAE, RRM1, IPO7, ACSL4, ASPH, ATAD2, NUP107, MTREX, LRPPRC, ANLN, CNBP, TMEM123, TPM1, HAT1
